Organism: Homo sapiens
Source: Enrichr library LINCS L1000 Chem Pert
Set type: genes differentially expressed after treatment with a drug or compound
Resource: https://clue.io/

Up-regulated or higher (36):
- NFIB (nuclear factor I B)
- MARCKSL1 (MARCKS like 1)
- ADRB2 (adrenoceptor beta 2)
- EGR1 (early growth response 1)
- SCGB2A2 (secretoglobin family 2A member 2)
- SMAD3 (SMAD family member 3)
- CCN1 (cellular communication network factor 1)
- MAOB (monoamine oxidase B)
- NCALD (neurocalcin delta)
- KRT23 (keratin 23)
- ITPR2 (inositol 1,4,5-trisphosphate receptor type 2)
- NR2F1 (nuclear receptor subfamily 2 group F member 1)
- RPS11 (ribosomal protein S11)
- SORL1 (sortilin related receptor 1)
- F2R (coagulation factor II thrombin receptor)
- ANO1 (anoctamin 1)
- TCN1 (transcobalamin 1)
- CMAHP (cytidine monophospho-N-acetylneuraminic acid hydroxylase, pseudogene)
- MATN2 (matrilin 2)
- KRT14 (keratin 14)
- MARCKS (myristoylated alanine rich protein kinase C substrate)
- SRPX (sushi repeat containing protein X-linked)
- RUBCNL (rubicon like autophagy enhancer)
- RPL37A (ribosomal protein L37a)
- NAV2 (neuron navigator 2)
- RBM47 (RNA binding motif protein 47)
- GALC (galactosylceramidase)
- TFPI (tissue factor pathway inhibitor)
- TYMS (thymidylate synthetase)
- MGP (matrix Gla protein)
- IL6ST (interleukin 6 cytokine family signal transducer)
- ANK3 (ankyrin 3)
- TM4SF1 (transmembrane 4 L six family member 1)
- APOD (apolipoprotein D)
- MYO6 (myosin VI)
- TACSTD2 (tumor associated calcium signal transducer 2)

Down-regulated or lower (21):
NPTX2 TAC1 DDIT4 SST ATF5 SNAP25 RPP38 CD40 PTGDS RRS1 H4C3 MAT2A CHAC1 OLFM1 STMN2 IFRD2 CXCL9 FIS1 AMD1 EIF5A MMP12

Set: LJP006 LNCAP 3H-QL-X-138-3.33
